Organism: Homo sapiens
Source: Harmonizome dataset Tahoe Therapeutics Tahoe 100M Perturbation Atlas
Set type: drug perturbation
Association: gene-drug perturbation associations by differential expression of gene following drug perturbation
Measurement: gene expression by RNA-seq

Increased expression (100):
FLNB, CLU, FOXO1, GPRC5A, EFHD2, BCL2L1, MYOF, B2M, POTEF, KTN1, DOCK5, PHLDB2, SMAD3, RPS21, SLC45A4, GAPDH, CEMIP, PLAT, FNDC3B, MINDY2, MBNL1, CUL4B, ANKRD33B, ITGA6, PHLDA1,
ITGA2, CD59, MCL1, ITCH, ARHGAP29, PLEKHA1, ATP2B4, NCOA3, CD44, CDKN2A, TNS4, NRG1, ALDH3A1, SEPTIN9, LNPEP, RNF19B, TRIO, LUZP1, METTL15, NCEH1, TOP2A, PDLIM1, RNF145, KRT17, TPX2,
PPFIBP1, RIN2, MSN, KMT2E, FAR1, APLP2, ANKH, CAPRIN2, HYCC2, PKM, TNFRSF10D, CYB5R3, RAB10, HSD17B2, ASH1L, ITSN1, PCCA, ANKRD28, TMSB10, PLPP1, TINAGL1, AVL9, NAMPT, CTNND1, PTPN1,
ARRDC3, PCBP2, ADAM9, RAB6A, TBC1D8, PTBP3, KIF16B, DAAM1, VCL, DGKD, KRT6A, CAPZA1, PRELID2, RPLP2, DDAH1, FNIP1, ID1, ARL6IP1, RB1CC1, UACA, ESYT2, IGF2, UBE2V1, ANKRD12, NAB1

Decreased expression (100):
- TIMP3 (TIMP metallopeptidase inhibitor 3)
- IL1RAPL1 (interleukin 1 receptor accessory protein like 1)
- PDE4D (phosphodiesterase 4D)
- CD55 (CD55 molecule (Cromer blood group))
- RAI14 (retinoic acid induced 14)
- SLC35F3 (solute carrier family 35 member F3)
- KCNMA1 (potassium calcium-activated channel subfamily M alpha 1)
- HSPA5 (heat shock protein family A (Hsp70) member 5)
- SULF2 (sulfatase 2)
- LMO7 (LIM domain 7)
- ABI3BP (ABI family member 3 binding protein)
- MTSS1 (MTSS I-BAR domain containing 1)
- INTS6 (integrator complex subunit 6)
- DPYD (dihydropyrimidine dehydrogenase)
- AHNAK (AHNAK nucleoprotein)
- SCD (stearoyl-CoA desaturase)
- PALM2AKAP2 (PALM2 and AKAP2 fusion)
- RABGAP1L (RAB GTPase activating protein 1 like)
- HIVEP3 (HIVEP zinc finger 3)
- ST3GAL6 (ST3 beta-galactoside alpha-2,3-sialyltransferase 6)
- HERC4 (HECT and RLD domain containing E3 ubiquitin protein ligase 4)
- ASPH (aspartate beta-hydroxylase)
- GBE1 (1,4-alpha-glucan branching enzyme 1)
- HSP90B1 (heat shock protein 90 beta family member 1)
- ANXA1 (annexin A1)
- RIGI (RNA sensor RIG-I)
- EXT1 (exostosin glycosyltransferase 1)
- NDRG1 (N-myc downstream regulated 1)
- CALB1 (calbindin 1)
- PSD3 (pleckstrin and Sec7 domain containing 3)
- ANO1 (anoctamin 1)
- LAMC2 (laminin subunit gamma 2)
- HSPG2 (heparan sulfate proteoglycan 2)
- ABL2 (ABL proto-oncogene 2, non-receptor tyrosine kinase)
- MACF1 (microtubule actin crosslinking factor 1)
- SQSTM1 (sequestosome 1)
- HMGA2 (high mobility group AT-hook 2)
- UTRN (utrophin)
- KLF5 (KLF transcription factor 5)
- FUT8 (fucosyltransferase 8)
- FTH1 (ferritin heavy chain 1)
- PDLIM5 (PDZ and LIM domain 5)
- HLA-E (major histocompatibility complex, class I, E)
- ZMYND8 (zinc finger MYND-type containing 8)
- ZEB1 (zinc finger E-box binding homeobox 1)
- GRB10 (growth factor receptor bound protein 10)
- TPT1 (tumor protein, translationally-controlled 1)
- CUX1 (cut like homeobox 1)
- PODXL (podocalyxin like)
- RALY (RALY heterogeneous nuclear ribonucleoprotein)
- EFNA5 (ephrin A5)
- DOK5 (docking protein 5)
- EIF4G3 (eukaryotic translation initiation factor 4 gamma 3)
- CDH11 (cadherin 11)
- EGFR (epidermal growth factor receptor)
- CNTNAP3 (contactin associated protein family member 3)
- ZSWIM6 (zinc finger SWIM-type containing 6)
- THSD4 (thrombospondin type 1 domain containing 4)
- BRIP1 (BRCA1 interacting DNA helicase 1)
- HSPH1 (heat shock protein family H (Hsp110) member 1)
- ATP1B1 (ATPase Na+/K+ transporting subunit beta 1)
- ASAP1 (ArfGAP with SH3 domain, ankyrin repeat and PH domain 1)
- SOD2 (superoxide dismutase 2)
- RNF217 (ring finger protein 217)
- WARS1 (tryptophanyl-tRNA synthetase 1)
- PRSS23 (serine protease 23)
- MBOAT2 (membrane bound glycerophospholipid O-acyltransferase 2)
- RND3 (Rho family GTPase 3)
- SMYD3 (SET and MYND domain containing 3)
- SOX5 (SRY-box transcription factor 5)
- IFI44L (interferon induced protein 44 like)
- NAV2 (neuron navigator 2)
- PLEC (plectin)
- LRP1B (LDL receptor related protein 1B)
- CDK6 (cyclin dependent kinase 6)
- DST (dystonin)
- DENND1A (DENN domain containing 1A)
- INPP4B (inositol polyphosphate-4-phosphatase type II B)
- RAD51B (RAD51 paralog B)
- HDAC9 (histone deacetylase 9)
- MTAP (methylthioadenosine phosphorylase)
- NFATC2 (nuclear factor of activated T cells 2)
- FAF1 (Fas associated factor 1)
- PTPRB (protein tyrosine phosphatase receptor type B)
- STC1 (stanniocalcin 1)
- MECOM (MDS1 and EVI1 complex locus)
- DDX60L (DExD/H-box 60 like)
- SULF1 (sulfatase 1)
- ENO1 (enolase 1)
- GNB1 (G protein subunit beta 1)
- AGAP1 (ArfGAP with GTPase domain, ankyrin repeat and PH domain 1)
- IMMP2L (inner mitochondrial membrane peptidase subunit 2)
- KCTD12 (potassium channel tetramerization domain containing 12)
- GFPT1 (glutamine--fructose-6-phosphate transaminase 1)
- TNS3 (tensin 3)
- EXOC4 (exocyst complex component 4)
- MAML3 (mastermind like transcriptional coactivator 3)
- FBXO11 (F-box protein 11)
- STAU1 (staufen double-stranded RNA binding protein 1)
- CANX (calnexin)

Gene list: Ranolazine_Hs 766T
Ranolazine perturbation in Hs 766T cell line (Tahoe Therapeutics)
